Organism: Homo sapiens
Source: Enrichr library L1000 Kinase and GPCR Perturbations
Set type: genes differentially expressed after knockdown, knockout, mutation or overexpression of the named gene
Resource: https://clue.io/

Up-regulated or higher (300):
IHH, TSPAN2, C9, MAGOH2P, FBN2, PDE6H, TEP1, ZNF81, OR2B6, KLHL36, TET3, MIA2, ZCCHC14, PPIAL4A, INSL5, CLEC1B, SAGE1, LOC100131510, SNED1, ERC2-IT1, IRF7, CMKLR1, LPAR2, ITIH4, CYP2W1,
AMELX, CDK18, GPHN, SLC25A30, NKX6-1, HIF3A, ZNF253, SMG9, SLC18A1, CDHR2, MED14, FOXD3, MELTF, CPA1, MYH2, RPL10, MRPS18C, FZD9, CHM, FAM13C, PHAF1, LRRC3, IL26, H2BC11, WDR55,
IFNA6, FLJ13224, AP4M1, STAT5A, RASSF8, GSTO1, LPAL2, DMD, IL22RA1, DBF4B, GCM2, EFR3B, MEP1B, CELA2A, WIZ, OR10H1, MLNR, POLR2J4, P2RX3, GEMIN7, RAP1A, KRTAP4-7, LOC100127972, SLC7A2, PDE12,
ZNF391, CSF2, FOXL1, STK10, TLR5, OR2S2, HCAR3, ASB4, NAA40, KHDC1L, LOC282997, SYNE3, SIGLEC5, RBM34, IRF8, RARS2, MCF2L, DIO1, ALDOAP2, LOC647070, ZNF79, LPA, LSR, NHERF4, PPY,
GINS4, GOLIM4, CDY1, OR10C1, CDK2, UBIAD1, ASMT, ALB, NACA2, ZNF41, DOCK3, APP, ASMTL-AS1, PDE1C, COPE, PCNX2, CYP2C19, THRB, IL3, GTF2A1, TRIP11, ATP1B4, CDKL1, CACNA1G, MAT1A,
CNOT4, HBB, IRF2BP1, ZNF614, ARL15, MAGIX, NEB, DOCK9, COQ4, CDKN1A, SP100, GNL3LP1, AGBL3, COG7, SDHAF1, STX6, MUSK, TREH, SLC25A22, IFNA8, HERC6, OSGEP, SULT1A1, ZNF355P, MYOM1,
CAMP, UBC, SPG7, ADTRP, LOC1720, GPR27, FTH1P5, PRB1, HES2, RNF31, ZNF407, CCL25, RPL3, REL, EIF2AK2, ZNF136, LRRC37BP1, ASPHD1, VHL, IRF4, FLAD1, FLJ42627, STEAP1, VN1R1, BARX2,
TDRD7, PNLIP, CHML, FAM76A, ADCY9, BPIFA1, GPN2, SPATA2L, ANKRD36BP2, PDE6C, PARP12, CPA2, HOXA4, KRT85, RPL27, KRT37, FKBP15, CLEC2D, LOC100131298, SIK1, KCNC3, TRAPPC11, PLCB2, GNAZ, CREB1,
ATF5, GP5, GLP1R, CLCA3P, HTR7, PDPN, HLA-C, NHERF2, SNHG3, GNRH2, PNLIPRP2, GABRG3, CACNG1, ALX3, SHBG, FOXK2, ITGB1, CNTN5, TLR6, SLC25A46, CELA3B, ITFG2, SMC1A, PTTG2, TMF1,
LAS1L, EPS15L1, ERAP1, NEURL1, OR52A1, FUT6, RPS3A, ELL, CLK3, RNFT1, CACNB1, LOC157562, WDR59, FLJ21369, IFI6, HOXC8, UTS2, PRKAG2, TBX1, BRINP2, CCDC88A, FNDC3A, GPR75, H2AC17, KLHL12,
FGF20, TXLNG, BCAS4, MACO1, PRKD3, DENND4A, USH2A, H4C6, C22orf31, GNL3L, DLX6, DCLRE1C, GPR35, MYRF, LILRA4, IRGQ, DTL, LLPH, TOMM34, CYTH2, ALDOB, ISOC1, MYO15B, LOC51145, DGCR6L,
APOBEC3G, ZNF257, CASS4, ADAMTS20, NGDN, MFN2, SHANK2, CAV3, NPY2R, GUCA2B, MTMR7, CCAR2, MADCAM1, CHRNB3, ZNF442, SIGLEC15, STX2, OPRM1, CHRND, EPHA1, ZEB1, NANS, LOC100127886, PPEF2, OR1F2P

Down-regulated or lower (300):
CDK1, DDX18, ALG8, PHLDB1, FAM149B1, ASIC3, LOC79999, PPIB, NLGN4Y, PDHB, BBS1, WIPI2, ALG6, SLC9A5, RAI2, ZNF16, NDUFA13, TTC21B, BTD, TPI1, HOXC4, TOMM40, OGFOD2, FGF6, ULK1,
AMMECR1, POMT1, ELSPBP1, JUND, BIRC5, HPF1, SLC5A5, IRGC, COPS6, MBD3, PCBP3, KCNA3, SMARCC2, PCIF1, RBP3, KNTC1, AGPAT1, UMPS, STK38, CLSTN3, STRADA, MIOS, ADAM20, VCAN, OAZ3,
CDKN2B, NDUFB3, SMAD9, ARMC8, HYAL3, HOXD9, RAB3A, GPRIN2, AAGAB, LSM3, PIN1, YOD1, PADI1, TUBB6, PAX9, COIL, MKRN1, NPEPPS, SHPK, HCN2, HOXB3, AASDHPPT, VPS35L, SLCO1B3, LDHC,
SYDE1, CRYGC, TADA3, PI15, HGH1, MRPS18B, LIME1, ADAMTS9, PRKAB1, PIWIL1, ADAMTS2, MOS, ZNF384, ANKRD34C, NME1, CHRDL1, FAM204A, ELAC2, MYBBP1A, ALKBH4, NAGLU, OR1G1, VWA7, KANK3, GTF2A2,
RRP7A, SULT4A1, RECK, TUBG1, PRM1, MRPL57, ARPP19, VSIG10, IKZF4, TBC1D10B, NEIL1, NDUFS1, FAIM2, PON1, TTTY15, PARVA, DVL2, COX11, CDH3, ZNF639, SLC25A17, LARS2, GEMIN2, ZDHHC6, TUBB3,
ZNF174, RPLP1, SEL1L3, ADSL, POGLUT1, GNPTAB, AP4S1, TCF20, FGB, GLI1, FAM114A2, LAMA1, ZNF821, MAP3K9, PGM5, ADRB2, CRCP, ALLC, MRPL49, CABIN1, DBI, PRKD1, SDHAF3, TUSC2, TRPM3,
PRSS53, TMEM222, FAM163A, PFKM, SMPD1, SBSPON, PHF8, PHF1, PSPN, B4GALT2, IL12B, PROCR, ANKH, UTP18, FSTL1, DRICH1, PFN1, REPIN1, FNDC8, ZDHHC3, TRAPPC14, IRS4, MAGEH1, ETV1, LINC00312,
RAN, CLN3, URB2, R3HDM2, LGALS1, ACHE, NCLN, NCDN, GDF11, INPP5K, CITED2, DCTN1, LMF1, GABRA6, TAX1BP3, C1R, LSM2, ENOSF1, GAS2L1, SLC33A1, CLPP, HCFC1, FRMPD1, EFCAB6, TM4SF1,
PA2G4, POMGNT1, SSBP1, DPYSL4, CUEDC2, GRINA, GABARAPL1, TCF12, TTTY14, ACSM3, TGIF1, HLA-DMA, CEMIP2, HDGF, SNPH, BTN1A1, SLC18A3, ARMC7, SSTR1, C1QTNF3, ENPP4, PPP4C, TEX261, SCRIB, DKC1,
LZTFL1, MORF4L1, SCN11A, LDHB, PDE3A, RPL13P5, FAM174C, FGF3, MUC1, EPHX3, DNAJC8, CTF1, MTMR3, TAAR5, FASLG, GPR137, DLG1, RBM19, GRIK2, ZFY, SLC49A3, GGCX, DESI1, GPR107, MROH9,
PPP4R1, GATB, RPS28, GGCT, RPL9, SPX, GP6, YBX3, CCN1, ZNRF4, ARL8B, BAZ2B, ABCG4, CD320, RAB26, THTPA, NEK1, ACSM1, SPPL2B, CHRNB1, COPS2, MOGS, POTEKP, ST3GAL4, HMGXB3,
UBL4A, PBRM1, LRP1, DIAPH3, FOXM1, ZBP1, POU6F1, LY6G5C, PTCH1, FRS3, ANTXR1, LIG3, CRYGD, N4BP2L2-IT2, KCTD2, ZNF185, SH2D1A, SDC3, LHB, RABL3, CD28, AGO1, MSN, ZWILCH, APOL2

Gene set: RXRG knockdown 96h HA1E
